# LJP005 A375 24H-withaferin-a-3.33

Organism: Homo sapiens
Source: Enrichr library LINCS L1000 Chem Pert
Set type: genes differentially expressed after treatment with a drug or compound
Resource: https://clue.io/

Up-regulated or higher (82):
- ACKR3 (atypical chemokine receptor 3)
- ACTG2 (actin gamma 2, smooth muscle)
- ADAMTS1 (ADAM metallopeptidase with thrombospondin type 1 motif 1)
- ADAT1 (adenosine deaminase tRNA specific 1)
- ADM (adrenomedullin)
- ASPN (asporin)
- ASS1 (argininosuccinate synthase 1)
- ATF3 (activating transcription factor 3)
- ATP1B1 (ATPase Na+/K+ transporting subunit beta 1)
- BLNK (B cell linker)
- BRD2 (bromodomain containing 2)
- BTG2 (BTG anti-proliferation factor 2)
- CCL4 (C-C motif chemokine ligand 4)
- CCN1 (cellular communication network factor 1)
- CD83 (CD83 molecule)
- CITED2 (Cbp/p300 interacting transactivator with ED-rich tail 2)
- CRABP1 (cellular retinoic acid binding protein 1)
- DUSP1 (dual specificity phosphatase 1)
- DUSP2 (dual specificity phosphatase 2)
- DUSP5 (dual specificity phosphatase 5)
- EGR1 (early growth response 1)
- EIF5A (eukaryotic translation initiation factor 5A)
- ESR1 (estrogen receptor 1)
- FOS (Fos proto-oncogene, AP-1 transcription factor subunit)
- FOSB (FosB proto-oncogene, AP-1 transcription factor subunit)
- FRY (FRY microtubule binding protein)
- GADD45B (growth arrest and DNA damage inducible beta)
- GATA2 (GATA binding protein 2)
- GATA3 (GATA binding protein 3)
- GJA1 (gap junction protein alpha 1)
- H1-2 (H1.2 linker histone, cluster member)
- H2AC8 (H2A clustered histone 8)
- H2BC12 (H2B clustered histone 12)
- H2BC12L (H2B clustered histone 12 like)
- H2BC5 (H2B clustered histone 5)
- H2BC7 (H2B clustered histone 7)
- H2BC8 (H2B clustered histone 8)
- H2BC9 (H2B clustered histone 9)
- HDAC9 (histone deacetylase 9)
- HERC5 (HECT and RLD domain containing E3 ubiquitin protein ligase 5)
- HERPUD1 (homocysteine inducible ER protein with ubiquitin like domain 1)
- HLA-DQA1 (major histocompatibility complex, class II, DQ alpha 1)
- HMOX1 (heme oxygenase 1)
- HSPA1A (heat shock protein family A (Hsp70) member 1A)
- HSPA2 (heat shock protein family A (Hsp70) member 2)
- HSPA6 (heat shock protein family A (Hsp70) member 6)
- HSPB8 (heat shock protein family B (small) member 8)
- ID2 (inhibitor of DNA binding 2)
- IER2 (immediate early response 2)
- IER5 (immediate early response 5)
- IGL (immunoglobulin lambda locus)
- IL6 (interleukin 6)
- ISG15 (ISG15 ubiquitin like modifier)
- JUN (Jun proto-oncogene, AP-1 transcription factor subunit)
- JUNB (JunB proto-oncogene, AP-1 transcription factor subunit)
- KRT19 (keratin 19)
- LCP1 (lymphocyte cytosolic protein 1)
- LOC100505650
- MEIS2 (Meis homeobox 2)
- MFAP5 (microfibril associated protein 5)
- MYC (MYC proto-oncogene, bHLH transcription factor)
- NR4A2 (nuclear receptor subfamily 4 group A member 2)
- ODC1 (ornithine decarboxylase 1)
- PLK2 (polo like kinase 2)
- PTGER4 (prostaglandin E receptor 4)
- RGS10 (regulator of G protein signaling 10)
- RGS16 (regulator of G protein signaling 16)
- RGS2 (regulator of G protein signaling 2)
- RND3 (Rho family GTPase 3)
- SAMSN1 (SAM domain, SH3 domain and nuclear localization signals 1)
- SERPINB2 (serpin family B member 2)
- SERPINF1 (serpin family F member 1)
- SPDEF (SAM pointed domain containing ETS transcription factor)
- SRSF7 (serine and arginine rich splicing factor 7)
- STC1 (stanniocalcin 1)
- TFAP2A (transcription factor AP-2 alpha)
- TMEM158 (transmembrane protein 158)
- TMEM45A (transmembrane protein 45A)
- TNFAIP3 (TNF alpha induced protein 3)
- TUFT1 (tuftelin 1)
- TYROBP (transmembrane immune signaling adaptor TYROBP)
- ZFP36 (ZFP36 zinc finger CCCH-type)

Down-regulated or lower (31):
AKR1C3, ALDH1A1, ALDH2, AREG, ARPP19, CD46, CD59, DPYSL2, ERBB3, GSTP1, HMGCS2, HSD17B4, KLHL9, LAPTM4B, LDHB, LGALS3BP, LYPLA1, MALL, MAP7, NRIP1, PSPH, PUF60, SERPINE2, SLC25A46, SPON1,
SVIL, TLR4, TMX4, TSPAN6, VCAN, ZBTB18
